Gene set: BRD-K36709933
Species: Homo sapiens
Database: Harmonizome dataset LINCS L1000 CMAP Chemical Perturbation Consensus Signatures
Set type: small molecule perturbation
Association: gene-small molecule associations by differential expression of gene following small molecule perturbation
Measurement: gene expression by L1000 assay

Increased expression (209):
GALNT1, NAA50, CCNB2, PPP3CB, CCN5, PPM1H, CISD1, GZMH, NINJ2, S100A13, RPP30, STAMBP, OMD, HBQ1, ARB2A, DHPS, MLX, POLR2G, CRTAM, CLASP2, TTK, NUP155, THYN1, TMEM106C, SNCA,
CLEC7A, STX8, DHRS7B, PSMB9, C5orf15, RACGAP1, SURF1, DIABLO, HMGN2, RAB40AL, YIF1A, CDK1, MYCL, ATRAID, TMCO1, ROBO1, FPR1, VCAM1, COMP, CCNB1, HBD, MYH1, ECM2, BMI1, LRRC15,
SERTAD3, PDLIM3, ALG6, HMMR, RNASEH2B, PTTG3P, HHIPL2, LANCL1, MRPL20, GZMB, CSTA, ENPP4, CSTF1, FBXL4, PPIE, LRCH1, TOP3A, PPP2R3C, PARK7, TAGLN, OTULINL, KLRD1, GGPS1, AURKA, SHQ1,
TEAD1, PSMA6, SLC25A16, CD244, ALAS2, MYH2, MYL12A, NDC80, POP4, VAPA, COX17, BLTP3B, ATP7B, PLBD1, NPHS1, QTMAN, CKM, HAUS3, EMC6, ZWINT, PRKAB2, FARS2, CCNB1IP1, BICRAL, DECR1,
TRAPPC4, AIMP2, DUT, PSMG2, KLRF1, RRM2, MRPL44, COX7A2L, CDC73, BEST1, IAPP, PDE5A, POP5, HBBP1, NUDT1, INTS6, CCDC186, S100A4, UBE2D1, AIMP1, PTTG1, RERGL, SH3GL2, BIRC5, HAS1,
NUP37, PENK, MAD2L1, ADRB2, ACTA1, KARS1, SYNE1, TAX1BP3, GLT8D1, CD8A, GYG1, PHTF1, G3BP1, SGCB, MED27, NCAPG, OBI1, TTC13, ESRP2, ITGBL1, SMPX, MYL12B, TFDP2, UPK3A, PIAS2,
SNX6, TRIT1, PARD6B, EBAG9, CCDC59, SUCLG1, RTN1, ANKRD2, BCL2A1, PSME1, POLQ, GTF2H5, TAF11, ATP5MF, SGCD, KCMF1, GZMA, KYNU, AHSP, MATN3, CCN3, DNA2, SLC16A7, TBCC, CERK,
PLEKHF1, SCN1B, DCN, AP1AR, MMP3, ZNF24, VRK1, TMEM242, KCNAB1, CENPM, RDH14, UNC50, UPK1A, PUS7L, UFL1, XCL1, GZMK, CD160, CCR5, APOM, PPBP, EPHA3, PKIG, HDDC2, CDC40,
AOAH, CEP55, RWDD2B, MYF6, IFI30, GPN1, SEPTIN7, KIF11, PBK

Decreased expression (197):
KDM4B KLF6 NFIC EIF6 EDN3 LRRFIP1 CAMK2G EFNA4 ZNF281 CEP170B SIRT6 SERPINE1 ETV5 TNPO3 MGLL IKBKB HIPK2 PLEKHA1 NR1H4 SLC2A11 TRAM2 DHX38 IL36R MAP1S MYC
SHC1 PEX2 GPR12 CLUHP3 DCAF7 UBE2H CA9 SDC3 IER3 MICAL3 AP1B1 TNK2 GPR161 PPP6R1 ARID1A CD81 LAD1 ENTREP3 SMARCC1 TBC1D8B CYP21A2 RNH1 MBOAT7 ACIN1 KCNN3
GOLGA2 TPH1 FRMD4A CLK2 PUM1 UBAP2L KRT76 P4HB ACTN4 TAGLN2 CBX6 PGRMC1 SETD5 CXADR NCOR2 SDK2 ANKRD11 SIN3B TRPM6 MED1 GAL3ST1 BRD4 HABP2 AQP8 TSC22D4
PLXNB3 FASN RASA3 RPS20 RTL8A IGFBP3 RAPGEF3 HHLA1 VGF SMARCC2 GMIP ISYNA1 PTPRF ASAP1 CBLC GORASP2 TICAM1 EPHB6 FXYD5 RGCC IMPDH1 UBXN7 KCNE2 CHD4 DUSP1
ADAM15 NUP210 MAS1 NRXN3 TCOF1 HUWE1 DLG5 CDH5 ATP1B1 TACR2 SERPINA6 GPR15 GGA2 ADAM5 POU2F1 RASGRF1 CDK2 AHNAK XPC NOS3 CACNB1 PLAT ITGA5 FLT1 MKRN3
ZNF816 PMVK PPARD EGLN3 IGF2R CD37 EDN1 LPP METTL25B TEX2 SLC25A5 MORC4 PHAF1 PTPRB RHBDF2 TRIM9 UGT2B17 MTUS1 MEGF8 KCNA4 CES3 TFPI2 ZSWIM8 EPHB3 IPO9
IGSF3 NACA FAM20B DTX4 CDR2L NUDC SMR3A LSR LOXL3 AKAP13 NETO2 PATJ TNRC6B ELL PDGFB PCNX2 CST5 FXYD2 CRYBA4 PON3 WBP4 OPN3 UTRN ZNF384 HS3ST2
EIF4EBP1 FCHO1 PI4KA RAPGEF5 CDC42EP1 PCSK6 YEATS2 SPTBN5 SMG9 SIRPA MAN2B1 RBMS1 EPB41L1 OR2C1 RAC2 CBL ANGPT2 SYNGR2 PFKFB4 HTN1 RTL8C SLC4A2
